Cldn2 OE mouse GSE46006 sample 1551
Mus musculus, Enrichr library Gene Perturbations from GEO

Study: GSE46006
Set type: genes differentially expressed after knockdown, knockout, mutation or overexpression of the named gene
Resource: http://www.ncbi.nlm.nih.gov/geo/

Up-regulated or higher (108):
- 2310079G19Rik (RIKEN cDNA 2310079G19 gene)
- 3830403N18Rik (RIKEN cDNA 3830403N18 gene)
- 9530002B09Rik (RIKEN cDNA 9530002B09 gene)
- Acp3 (acid phosphatase 3)
- Ahsg (alpha-2-HS-glycoprotein)
- Aim2 (absent in melanoma 2)
- Ak4 (adenylate kinase 4)
- Alb (albumin)
- Amigo3 (adhesion molecule with Ig like domain 3)
- Aste1 (asteroid homolog 1)
- Ca4 (carbonic anhydrase 4)
- Cbr1 (carbonyl reductase 1)
- Cbr3 (carbonyl reductase 3)
- Cbs (cystathionine beta-synthase)
- Ces1f (carboxylesterase 1F)
- Ces1g (carboxylesterase 1G)
- Chp2 (calcineurin-like EF hand protein 2)
- Clca2 (chloride channel accessory 2)
- Cyp2c68 (cytochrome P450, family 2, subfamily c, polypeptide 68)
- Cyp3a25 (cytochrome P450, family 3, subfamily a, polypeptide 25)
- Dcps (decapping enzyme, scavenger)
- Emp1 (epithelial membrane protein 1)
- F5 (coagulation factor V)
- Fcgbpl1 (Fc fragment of IgG binding protein like 1)
- Fggy (FGGY carbohydrate kinase domain containing)
- Fgl1 (fibrinogen-like protein 1)
- Fosb (Fos B proto-oncogene, AP-1 transcription factor subunit)
- Gabrp (gamma-aminobutyric acid type A receptor subunit pi)
- Gcnt4 (glucosaminyl (N-acetyl) transferase 4, core 2 (beta-1,6-N-acetylglucosaminyltransferase))
- Glo1 (glyoxalase 1)
- Gm3579 (predicted gene 3579)
- Gvin2 (GTPase, very large interferon inducible, family member 2)
- H2-Ea (histocompatibility 2, class II antigen E alpha)
- H2-Q1 (histocompatibility 2, Q region locus 1)
- H2-Q5 (histocompatibility 2, Q region locus 5)
- H2-T27 (histocompatibility 2, T region locus 27)
- Hamp (hepcidin antimicrobial peptide)
- Hgfac (hepatocyte growth factor activator)
- Homer2 (homer scaffolding protein 2)
- Igf2bp2 (insulin-like growth factor 2 mRNA binding protein 2)
- Il33 (interleukin 33)
- Kng1 (kininogen 1)
- Lce3b (late cornified envelope 3B)
- LOC100048345
- LOC100048884
- Lpgat1 (lysophosphatidylglycerol acyltransferase 1)
- Lta4h (leukotriene A4 hydrolase)
- Ly6g6e (lymphocyte antigen 6 family member G6E)
- Ly96 (lymphocyte antigen 96)
- Mapda (N6-Methyl-AMP deaminase)
- Methig1 (methyltransferase hypoxia inducible domain containing 1)
- Mir192 (microRNA 192)
- Mir200b (microRNA 200b)
- Mmp7 (matrix metallopeptidase 7)
- Mmrn1 (multimerin 1)
- Mns1 (meiosis-specific nuclear structural protein 1)
- Mup2 (major urinary protein 2)
- Mup3 (major urinary protein 3)
- Mup7 (major urinary protein 7)
- Ndufa12 (NADH:ubiquinone oxidoreductase subunit A12)
- Nkx3-1 (NK3 homeobox 1)
- Nox1 (NADPH oxidase 1)
- Nuggc (nuclear GTPase, germinal center associated)
- Nxpe5 (neurexophilin and PC-esterase domain family, member 5)
- Or4x13 (olfactory receptor family 4 subfamily X member 13)
- Or52s6 (olfactory receptor family 52 subfamily S member 6)
- Padi4 (peptidyl arginine deiminase, type IV)
- Pamr1 (peptidase domain containing associated with muscle regeneration 1)
- Pate14 (prostate and testis expressed 14)
- Pate9 (prostate and testis expressed 9)
- Pbsn (probasin)
- Pik3c2g (phosphatidylinositol-4-phosphate 3-kinase catalytic subunit type 2 gamma)
- Pla2g2a (phospholipase A2, group IIA (platelets, synovial fluid))
- Pm20d1 (peptidase M20 domain containing 1)
- Prox1 (prospero homeobox 1)
- Pycr1 (pyrroline-5-carboxylate reductase 1)
- Rnase1 (ribonuclease, RNase A family, 1 (pancreatic))
- Rnf39 (ring finger protein 39)
- Robo2 (roundabout guidance receptor 2)
- Rpa3 (replication protein A3)
- Runx1 (runt related transcription factor 1)
- Samd12 (sterile alpha motif domain containing 12)
- Scn10a (sodium channel, voltage-gated, type X, alpha)
- Semg1 (semenogelin 1)
- Serpina1c (serine (or cysteine) peptidase inhibitor, clade A, member 1C)
- Sfi1 (Sfi1 homolog, spindle assembly associated (yeast))
- Sike1 (suppressor of IKBKE 1)
- Slc15a2 (solute carrier family 15 (H+/peptide transporter), member 2)
- Slc25a35 (solute carrier family 25, member 35)
- Slc35g2 (solute carrier family 35, member G2)
- Slpi (secretory leukocyte peptidase inhibitor)
- Smok2a (sperm motility kinase 2A)
- St3gal4 (ST3 beta-galactoside alpha-2,3-sialyltransferase 4)
- Svs4 (seminal vesicle secretory protein 4)
- Svs5 (seminal vesicle secretory protein 5)
- Sytl5 (synaptotagmin-like 5)
- Tcaf3 (TRPM8 channel-associated factor 3)
- Teddm1b (transmembrane epididymal protein 1B)
- Tgm4 (transglutaminase 4 (prostate))
- Tgm7 (transglutaminase 7)
- Tmod4 (tropomodulin 4)
- Tnip3 (TNFAIP3 interacting protein 3)
- Ttr (transthyretin)
- Uprt (uracil phosphoribosyltransferase)
- Usp17ld (ubiquitin specific peptidase 17-like D)
- Wfdc17 (WAP four-disulfide core domain 17)
- Wfdc18 (WAP four-disulfide core domain 18)
- Wnt8b (WNT family member 8B)

Down-regulated or lower (492):
2010106E10Rik, AA388235, Abca8a, Abca8b, Abcc9, Abcd2, Abi3bp, Actg2, Adamdec1, Adcy5, Adcyap1r1, Adgre1, Adipoq, Ak1, Akap12, Akap6, Akt3, Amph, Angpt1, Angptl2, Angptl7, Ank2, Antxr1, Aoc3, Apod,
Apoe, Arhgap6, Arhgef6, Arhgef9, Art3, Asah2, Aspn, Atp1a2, Atp1b2, Atp2b4, Atp5me, B3galnt1, B930036N10Rik, BC094916, Bckdhb, Bhlhe41, Bnc2, Btnl5-ps, C1qa, C1qb, C1qc, C1qtnf12, C1qtnf2, C1qtnf7, C1s1,
C3ar1, Ca3, Cacna2d1, Calb2, Cald1, Calhm5, Cap2, Casp12, Casp14, Catspere2, Cav1, Ccdc80, Ccn2, Cd109, Cd200, Cd48, Cd52, Cd53, Cd59a, Cd74, Cd93, Cdh11, Cdh19, Cdh2, Cdkl1,
Ces2a, Cfd, Cfh, Chchd1, Chl1, Chn1, Chrdl1, Chrm2, Chrna3, Cidec, Ckb, Clec2e, Clec4n, Clip3, Clmp, Cnn1, Cntn1, Col1a2, Col3a1, Colec10, Colec12, Cox8b, Cpa6, Cpe, Cped1,
Cpxm2, Csf1r, Ctxn3, Cuedc1, Cyp2e1, Cyp3a13, Dab2, Dbh, Ddo, Ddr2, Dennd5a, Des, Dkk3, Dlg2, Dmd, Dmpk, Dmxl2, Dpt, Dtna, Duxbl1, Ecm1, Ecm2, Edil3, Ednra, Ednrb,
Efna5, Ehd2, Eid1, Eml1, Enpep, Entpd1, Entpd4, Epdr1, Epha7, Eya1, F13a1, F2r, Fabp4, Fabp7, Fam171b, Faxc, Fbln1, Fbxo30, Fcgr2b, Fcgr3, Fcrl2, Fermt2, Fibin, Filip1, Fkbp7,
Flna, Fmo1, Fmo2, Fmo4, Folr2, Foxf1, Foxp2, Foxred1, Fstl1, Fxyd1, Fyb1, Gal, Gas1, Gdf10, Gja1, Glp2r, Gnao1, Golm2, Gpm6b, Gpnmb, Gpr141b, Gpr17, Gpx8, Grb14, Grem1,
Grem2, Gria3, Gsta4, Gucy1a1, Gulp1, H1f1, H2-Aa, H2-Ab1, H2-Eb1, H2-Eb2, H2-K1, H2-Ob, H2-Q2, H4c6, Hapln1, Hba-a1, Hbb-b1, Hbb-bt, Hhatl, Hhip, Hmcn1, Hmgcll1, Hspb6, Hspb8, Htr3a,
Htra1, Ica1, Ifi209, Ifit1, Ifit2, Ifit3, Ifit3b, Igfbp4, Igfbp5, Ighv3-6, Igk-V1, Igk-V28, Igkc, Igkv1-135, Igkv4-55, Igkv4-59, Igkv4-68, Igkv4-80, Igkv5-43, Igkv6-15, Igkv6-23, Igkv9-120, Iglc3, Il22ra2, Irag1,
Islr, Itga1, Itga9, Itgb3, Jam2, Jam3, Jchain, Jph2, Kcne4, Kcnip4, Kcnmb1, Rbp2, Kif1a, Klhl23, Lama2, Lamb1, Ldb2, Ldhb, Lgals1, Lgi1, Lix1, Lix1l, Lmod1, LOC433053, LOC637260,
Lox, Lpl, Lrch2, Lsp1, Lum, Ly86, Lyz1, Lyz2, Mab21l2, Macroh2a2, Mamdc2, Map1b, Marveld1, Matn2, Mboat2, Mcam, Meis1, Meis2, Mela, Hgf, Mfap4, Mgll, Mgp, Mir145a, Mmd,
Mmp2, Pfn2, Mpeg1, Mpz, Mr1, Mrc1, Mrgprf, Ms4a1, Ms4a4d, Ms4a6c, Ms4a7, Msrb3, Musk, Mustn1, Mvb12b, Myh11, Myl9, Mylk, Myo5a, Myom1, Ncam1, Ncam2, Ndn, Ndst4, Necab1, Nefl,
Nexn, Nid1, Nkd2, Nmu, Nnat, Nos1, Npr2, Npy, Npy4r, Nrn1, Nsg1, Nsg2, Ogn, Olfml3, P2ry14, Parp8, Pbx3, Pcdh7, Pcdhb17, Pcolce, Pcp4, Pcp4l1, Pcsk2, Pde3b, Pde7b,
Pdgfra, Pdk4, Pdlim3, Pdlim7, Pdzrn3, Pfkfb3, Phlda3, Pilra, Pkia, Pla2g5, Pla2g7, Plac9, Plekho1, Plin4, Pln, Plod2, Plp1, Plxdc2, Popdc1, Popdc2, Postn, Ppbp, Ppp1r14a, Prdm6, Prkar1b,
Prkar2b, Prkcb, Prkg1, Prnp, Prph, Ptgs1, Ptn, Ptprz1, Pxdn, Tns1, Qsox1, Rab12, Rassf2, Raver2, Rbpms, Rbpms2, Rcn3, Reck, Ret, Retn, Retnla, Rgs1, Rgs17, Rgs2, Rgs5,
Rit2, Rnu1b6, Rnu2-10, Rny1, Rspo3, Rtn1, Rusc2, Satb1, Cd36, Scn7a, Scnn1g, Scrn1, Sdc3, Sema3a, Serpine2, Serping1, Sfrp2, Sgcd, Sgce, Sgk1, Shisal1, Sir2l1, Slamf7, Slc10a4, Slc10a4-ps,
Slc18a2, Slc24a3, Slc25a4, Slc27a2, Slc2a12, Slc2a4, Slc34a2, Slc44a5, Slc5a7, Slc7a14, Slitrk6, Smim48, Snap25, Sncg, Snora33, Snora44, Snora61, Snord115, Snord116, Snord118, Snord47, Sntg2, Sostdc1, Sparc, Sparcl1,
Spock3, Srpra, Srpx, Ssbp2, Sspn, Sstr1, St8sia5, Stc2, Stmn2, Stum, Susd2, Sv2a, Svep1, Svil, Syn2, Syndig1, Synm, Synpo2, Syp, Syt1, Syt11, Tac1, Tacr1, Tacr2, Tagln,
Tceal1, Me1, Tenm3, Tex30, Tgfb1i1, Tgfbr3, Thbs2, Timp2, Tirap, Tldc2, Tlr13, Tmeff2, Tmem254, Tmem47, Tnc, Tnnt2, Tnxb, Tpm2, Trgv6, Trpc1, Trps1, Tspan2, Tstd2, Tuba1a, Tubb2b,
Tubb4a, Tyrobp, Uchl1, Ucp1, Vat1l, Vaultrc5, Vip, Wfdc1, Wwtr1, Zcchc24, Zeb1, Zeb2, Zfp354c, Zfp52, Zfp580, Zfp758
